Gene set: BEX2
Organism: Homo sapiens
Source: Harmonizome dataset CM4AI KOLF21J CRISPRi Gene Perturbation Atlas
Set type: gene perturbation
Association: gene-gene perturbation associations by differential expression of gene A following perturbation of gene B
Measurement: gene expression by RNA-seq
brain expressed X-linked 2. This gene belongs to the brain expressed X-linked gene family. The encoded protein interacts with the transcription factor LIM domain only 2 in a DNA-binding complex that recognizes the E-box element and promotes transcription. This gene has been found to be a tumor suppressor that is silenced in human glioma. In breast cancer cells, this gene product modulates apoptosis in response to estrogen and tamoxifen, and enhances the anti-proliferative effect of tamoxifen. Multiple transcript variants encoding different isoforms have been found for this gene. [provided by RefSeq, Dec 2009] (NCBI Entrez Gene Database, 84707)

Increased expression (263):
OR5V1, CHRNA10, GAD2, KIAA1755, FRK, OR6J1, DNAH2, RNASE9, UGT2A1, MEIG1, GTSF1, C2orf78, MUC22, CCR3, B3GNT8, ERC1, PTGS2, CLDN22, MYO1G, GALR2, C7orf57, IGFN1, MS4A5, OR14A2, CLNK,
MMP10, ZPLD1, TGM1, LTF, OR2T8, TMEM156, TRPM8, LPA, NLRP6, IMPG2, MYL10, MNX1, GRAP, IRX5, NEUROD4, NEUROD2, SSX2B, MLN, LAMP5, SLC22A16, ANKRD22, MYH3, TPTE, PGBDF, PNMA5,
MRPL53, EPB42, LRRC56, PAX6, IZUMO3, CCDC13, CD300LG, COX7A1, PLVAP, TPBGL, ACOT1, P3H1, SLC5A8, PCDHA3, MS4A4A, PLCH1, ASB12, FSCN2, GMFG, MS4A15, OR2AJ1, SEMA3G, SPDYC, PARP10, PRR4,
KCNE2, NLRP10, BSX, RSPO3, ZAN, TNFSF10, C19orf67, TAL2, TAL1, MYOM3, TCAF2, SLC25A20, ACVRL1, TAFA3, CRYGB, ASTL, TBX1, UTS2R, FGB, TF, H4C15, NR5A1, KLK11, P2RX6, GNG5B,
HKDC1, HTR1E, ODAPH, TMEM270, EZHIP, PCDHGA7, ISLR, SMIM31, NOTCH2NLB, RGS8, IRF2-DT, TM4SF19, DKK1, NKAIN1, CIMIP7, OR56B2, OR9H1, OR52N4, CFI, CASQ2, CHST5, KCNA2, CSF1R, EXOC1L, RBBP8NL,
SLA, THSD8, NAT2, ERVV-2, PNMA6F, NLRP14, TRADD, APOL6, PNLIPRP1, GPR34, PCDHGB4, PCDHGB2, ST6GALNAC2, PLG, ITGBL1, MT3, KRTAP5-10, TSPAN32, SELP, TOPAZ1, GH1, PXT1, ZG16, SP100, NUTM2D,
PRRX1, ACKR2, LDB3, TMIGD3, CYP8B1, CT55, HSD17B13, AQP8, GCOM1, NOX3, HARS1, CST1, CDHR5, LCN8, CDC20B, EDN2, EIF2S3B, AANAT, CBLIF, PLPP4, CCN6, GANC, LONRF2, PVALEF, CYP3A43,
ZNF182, EZR, PRMT6, CEP68, PRRT3, HIPK1, RBBP7, CALR3, ADAM22, ZNF678, QTRT1, SLC35D4, RIBC2, MADCAM1, SERPINE3, DNAJC8, ZNF311, CRACR2B, ZNF747, SNX15, ACOX3, PKP1, SUPT3H, ELP6, ANKRD35,
SV2B, IGF2BP1, DNAAF4, DEMA1, SERBP1, BTN3A1, RPL38, NPIPB11, DFFB, GTF2H3, ST6GAL1, FAM124B, ZNF502, ZNF140, EML2, PTGFRN, DDX19A, EVI2B, DOCK7, TRABD, MELK, ST3GAL1, CAMTA2, PACSIN1, KLHL15,
PCED1A, KIAA1549L, PDK2, ZRANB3, NUMA1, ATR, RCAN2, TANC1, RAB24, ILKAP, GALT, POMGNT1, GABPB2, AP3S2, TPMT, ATRIP, HNF4G, PINX1, ANKS4B, NICN1, CUBN, FLRT3, EMP1, HPD, SLCO1A2,
STAB2, TTBK1, LLGL1, SESN3, CLC, RNF112, CCDC66, PRDM6, ZNF487, ETV2, MRAP, WDR1, PRRG2

Decreased expression (117):
- ABCB1 (ATP binding cassette subfamily B member 1)
- MAOB (monoamine oxidase B)
- SKP1 (S-phase kinase associated protein 1)
- ZNF469 (zinc finger protein 469)
- GPR78 (G protein-coupled receptor 78)
- PRSS50 (serine protease 50)
- PPP1R1C (protein phosphatase 1 regulatory inhibitor subunit 1C)
- PLCXD3 (phosphatidylinositol specific phospholipase C X domain containing 3)
- SHLD3 (shieldin complex subunit 3)
- MST1R (macrophage stimulating 1 receptor)
- VCL (vinculin)
- PUF60 (poly(U) binding splicing factor 60)
- HCRTR1 (hypocretin receptor 1)
- CPZ (carboxypeptidase Z)
- HES7 (hes family bHLH transcription factor 7)
- DES (desmin)
- OLAH (oleoyl-ACP hydrolase)
- SULT6B1 (sulfotransferase family 6B member 1)
- GLRA1 (glycine receptor alpha 1)
- SPINK14 (serine peptidase inhibitor Kazal type 14 (putative))
- LRRC38 (leucine rich repeat containing 38)
- MEIKIN (meiotic kinetochore factor)
- GH2 (growth hormone 2)
- SNAI2 (snail family transcriptional repressor 2)
- BATF2 (basic leucine zipper ATF-like transcription factor 2)
- ROBO4 (roundabout guidance receptor 4)
- CD27 (CD27 molecule)
- SAG (S-antigen visual arrestin)
- FSHR (follicle stimulating hormone receptor)
- PABPC1L2A (poly(A) binding protein cytoplasmic 1 like 2A)
- KCNA7 (potassium voltage-gated channel subfamily A member 7)
- AMH (anti-Mullerian hormone)
- IHO1 (interactor of HORMAD1 1)
- PLB1 (phospholipase B1)
- FAM186B (family with sequence similarity 186 member B)
- BHLHA15 (basic helix-loop-helix family member a15)
- OR52N2 (olfactory receptor family 52 subfamily N member 2)
- CDH15 (cadherin 15)
- STAB1 (stabilin 1)
- ZNF575 (zinc finger protein 575)
- PIGV (phosphatidylinositol glycan anchor biosynthesis class V)
- MORN3 (MORN repeat containing 3)
- ABCC6 (ATP binding cassette subfamily C member 6)
- WIF1 (Wnt inhibitory factor 1)
- MIDEAS (mitotic deacetylase associated SANT domain protein)
- HRAS (HRas proto-oncogene, GTPase)
- RDH16 (retinol dehydrogenase 16)
- C7orf25 (chromosome 7 open reading frame 25)
- KCNJ13 (potassium inwardly rectifying channel subfamily J member 13)
- VSTM2B (V-set and transmembrane domain containing 2B)
- ADPRH (ADP-ribosylarginine hydrolase)
- SDHAF2 (succinate dehydrogenase complex assembly factor 2)
- CENPV (centromere protein V)
- TRIM56 (tripartite motif containing 56)
- INIP (INTS3 and NABP interacting protein)
- DRC10 (dynein regulatory complex subunit 10)
- SH3RF2 (SH3 domain containing ring finger 2)
- SLC26A5 (solute carrier family 26 member 5)
- MTF2 (metal response element binding transcription factor 2)
- BUB1B (BUB1 mitotic checkpoint serine/threonine kinase B)
- ZFP90 (ZFP90 zinc finger protein)
- MASTL (microtubule associated serine/threonine kinase like)
- POPDC1 (popeye domain cAMP effector 1)
- BEX2 (brain expressed X-linked 2)
- PNKP (polynucleotide kinase 3'-phosphatase)
- TDRD12 (tudor domain containing 12)
- RIMS3 (regulating synaptic membrane exocytosis 3)
- C6orf141 (chromosome 6 open reading frame 141)
- APOBEC3C (apolipoprotein B mRNA editing enzyme catalytic subunit 3C)
- MDH2 (malate dehydrogenase 2)
- NME1 (NME/NM23 nucleoside diphosphate kinase 1)
- TWSG1 (twisted gastrulation BMP signaling modulator 1)
- GPHRB (golgi pH regulator B)
- TRDMT1 (tRNA aspartic acid methyltransferase 1)
- OSBPL11 (oxysterol binding protein like 11)
- MUSTN1 (musculoskeletal, embryonic nuclear protein 1)
- ALK (ALK receptor tyrosine kinase)
- PI15 (peptidase inhibitor 15)
- RTN4R (reticulon 4 receptor)
- CCN2 (cellular communication network factor 2)
- LRRC42 (leucine rich repeat containing 42)
- CACTIN (cactin, spliceosome C complex subunit)
- PRDX1 (peroxiredoxin 1)
- DCAF12L1 (DDB1 and CUL4 associated factor 12 like 1)
- MYDGF (myeloid derived growth factor)
- SLC6A15 (solute carrier family 6 member 15)
- IGSF10 (immunoglobulin superfamily member 10)
- C15orf40 (chromosome 15 open reading frame 40)
- ISOC1 (isochorismatase domain containing 1)
- DEK (DEK proto-oncogene)
- TIMP4 (TIMP metallopeptidase inhibitor 4)
- SMARCA2 (SWI/SNF related BAF chromatin remodeling complex subunit ATPase 2)
- RAB29 (RAB29, member RAS oncogene family)
- DISP2 (dispatched RND transporter family member 2)
- ZNF319 (zinc finger protein 319)
- TXNIP (thioredoxin interacting protein)
- GAPDH (glyceraldehyde-3-phosphate dehydrogenase)
- BZW2 (basic leucine zipper and W2 domains 2)
- PILRA (paired immunoglobin like type 2 receptor alpha)
- RANBP1 (RAN binding protein 1)
- RUVBL2 (RuvB like AAA ATPase 2)
- SF3B1 (splicing factor 3b subunit 1)
- ERAL1 (Era like 12S mitochondrial rRNA chaperone 1)
- NOP56 (NOP56 ribonucleoprotein)
- FSIP1 (fibrous sheath interacting protein 1)
- NLGN2 (neuroligin 2)
- SPINT2 (serine peptidase inhibitor, Kunitz type 2)
- ZNF598 (zinc finger protein 598, E3 ubiquitin ligase)
- RPS19 (ribosomal protein S19)
- SENP7 (SUMO specific peptidase 7)
- FOXP4 (forkhead box P4)
- PYROXD1 (pyridine nucleotide-disulphide oxidoreductase domain 1)
- PCTP (phosphatidylcholine transfer protein)
- TRIM23 (tripartite motif containing 23)
- YPEL2 (yippee like 2)
- RBM8A (RNA binding motif protein 8A)
- FADS3 (fatty acid desaturase 3)
